# CPC005 HA1E 24H-rlm-1-127-10.0

Organism: Homo sapiens
Source: Enrichr library LINCS L1000 Chem Pert
Set type: genes differentially expressed after treatment with a drug or compound
Resource: https://clue.io/

Up-regulated or higher (53):
AASS, ADCY2, AICDA, AKAP9, ANGEL2, AOX1, APC2, APMAP, APOA1, APOOL, ATG9A, BRD4, CARMIL1, CCDC25, CDC14B, CDK13, CHRNG, COL4A1, CREB3L1, CTNNAL1, DCAF8, DHRS7, DNM1L, DYNLT3, ELOC,
ENPP1, GORASP2, GYS1, HAX1, HLA-DRA, HNRNPH2, IGHM, IPO5, ITGB1BP1, KCND3, KLF9, KRT5, LAMP5, LARP1, LRPAP1, NMT1, NQO2, NRXN2, OGT, PTPN21, RGS2, SOX11, SYT11, TMEM230, TSKU,
TWF2, WASHC3, ZNF768

Down-regulated or lower (37):
- ABHD6 (abhydrolase domain containing 6, acylglycerol lipase)
- ACTL7A (actin like 7A)
- ADGRB1 (adhesion G protein-coupled receptor B1)
- AHCYL2 (adenosylhomocysteinase like 2)
- APOBEC3A (apolipoprotein B mRNA editing enzyme catalytic subunit 3A)
- ARHGAP33 (Rho GTPase activating protein 33)
- ARHGAP35 (Rho GTPase activating protein 35)
- ATAD2 (ATPase family AAA domain containing 2)
- ATP6V1D (ATPase H+ transporting V1 subunit D)
- BAHD1 (bromo adjacent homology domain containing 1)
- CACNB1 (calcium voltage-gated channel auxiliary subunit beta 1)
- CAPN1 (calpain 1)
- CD164 (CD164 molecule)
- CDK10 (cyclin dependent kinase 10)
- CEP57 (centrosomal protein 57)
- ECEL1 (endothelin converting enzyme like 1)
- EN1 (engrailed homeobox 1)
- ERBB2 (erb-b2 receptor tyrosine kinase 2)
- ERN1 (endoplasmic reticulum to nucleus signaling 1)
- F3 (coagulation factor III, tissue factor)
- FBXW4P1 (F-box and WD repeat domain containing 4 pseudogene 1)
- FUBP1 (far upstream element binding protein 1)
- GOLGB1 (golgin B1)
- HTR3A (5-hydroxytryptamine receptor 3A)
- KAZALD1 (Kazal type serine peptidase inhibitor domain 1)
- KRT31 (keratin 31)
- MAP2K2 (mitogen-activated protein kinase kinase 2)
- MEIS3P1 (Meis homeobox 3 pseudogene 1)
- NBR1 (NBR1 autophagy cargo receptor)
- NCR3 (natural cytotoxicity triggering receptor 3)
- P4HA2 (prolyl 4-hydroxylase subunit alpha 2)
- PSG3 (pregnancy specific beta-1-glycoprotein 3)
- RGS10 (regulator of G protein signaling 10)
- S100A13 (S100 calcium binding protein A13)
- THRA (thyroid hormone receptor alpha)
- TP53BP1 (tumor protein p53 binding protein 1)
- TSPOAP1 (TSPO associated protein 1)
